# LJP009 HEPG2 24H-XMD-1499-10

Organism: Homo sapiens
Source: Enrichr library LINCS L1000 Chem Pert
Set type: genes differentially expressed after treatment with a drug or compound
Resource: https://clue.io/

Up-regulated or higher (97):
ACAT2 ACBD3 ACLY ACSL3 AGR2 AKR1C2 ALCAM ALDOC ALOX5AP ARL6IP5 ARMCX3 ATP1B3 ATP9A CCDC92 CCL20 CD9 CEACAM1 CEACAM6 CXCL8 CYP51A1 DDIT4 DDX3Y DHCR24 DHCR7 DNAJB9
DST EBP EIF1AY ELOVL6 FADS1 FBN2 FDFT1 FDPS FGG G6PD GFPT1 GLRX GLS GNAS GPRC5A GSN HMGCR HMGCS1 HP HSD17B12 IDI1 IDS IL6ST ITGAV LCN2
LDLR LIPA LXN MAGED1 MAP1B MAST2 ME1 MMP7 MSMO1 MYO6 NEDD9 NPC1 NSDHL P4HA2 PFKFB3 PLAT PLOD2 PMEPA1 PROM1 PTP4A3 RRBP1 SC5D SCD SERINC3 SERPINA3
SERPINE2 SGCB SLC12A2 SMAD7 SPP1 SQLE SQSTM1 STC2 STOM TACSTD2 TCIM TFPI TGM2 TIMP1 TM4SF1 TM9SF2 TMEM87A TNFRSF10B TPM4 TRAM1 TSPAN13 WIPI1

Down-regulated or lower (84):
ABAT, ADH1B, ADH1C, AKR7A3, ALDOB, ANK3, ANPEP, AURKB, BIRC5, BUB1, CA2, CCNA2, CD1E, CDC20, CDK1, CDK2, CEP55, CIT, COL3A1, CPS1, CRELD2, CXCL10, CXCL11, CXCL9, DHFR,
DLEU2, DMD, EFEMP1, EIF5, EPB41L4B, FGFR2, GBP1, GC, H1-10, HMGB2, HMGCS2, HMGN2, HNMT, IFRD2, IGL, KIF20A, LHX2, LUM, MCM4, MYCBP, NDC80, NEK2, NELL2, NUSAP1, NVL,
OIP5, OXA1L, PBK, PLK1, POLE2, POSTN, PRIM1, RAD51C, RFC4, RRM2, SCG5, SCGB1D2, SCGB2A1, SERPINB2, SIVA1, SKP2, SLC22A4, SNAI2, SUPV3L1, TAGLN2, TCF7L2, TCTN1, TM4SF4, TM9SF3, TMEM176A,
TMEM176B, TMPO, TOP2A, TRMT5, TXNL4B, TYMP, UBE2S, USP1, XIST
